Organism: Homo sapiens
Source: Harmonizome dataset Tahoe Therapeutics Tahoe 100M Perturbation Atlas
Set type: drug perturbation
Association: gene-drug perturbation associations by differential expression of gene following drug perturbation
Measurement: gene expression by RNA-seq

Increased expression (100):
- FTH1 (ferritin heavy chain 1)
- SERPINE1 (serpin family E member 1)
- PABPC1 (poly(A) binding protein cytoplasmic 1)
- ARHGAP26 (Rho GTPase activating protein 26)
- KYNU (kynureninase)
- SMAD3 (SMAD family member 3)
- CYP24A1 (cytochrome P450 family 24 subfamily A member 1)
- EIF4G2 (eukaryotic translation initiation factor 4 gamma 2)
- SPTBN1 (spectrin beta, non-erythrocytic 1)
- CRIM1 (cysteine rich transmembrane BMP regulator 1)
- MT1X (metallothionein 1X)
- HIF1A (hypoxia inducible factor 1 subunit alpha)
- NAMPT (nicotinamide phosphoribosyltransferase)
- BHLHE40 (basic helix-loop-helix family member e40)
- TRIO (trio Rho guanine nucleotide exchange factor)
- TFPI (tissue factor pathway inhibitor)
- FNDC3B (fibronectin type III domain containing 3B)
- DGKD (diacylglycerol kinase delta)
- USP3 (ubiquitin specific peptidase 3)
- VEZT (vezatin, adherens junctions transmembrane protein)
- SPAG9 (sperm associated antigen 9)
- RB1CC1 (RB1 inducible coiled-coil 1)
- TOP2A (DNA topoisomerase II alpha)
- EEF2 (eukaryotic translation elongation factor 2)
- HELZ (helicase with zinc finger)
- EEF1A1 (eukaryotic translation elongation factor 1 alpha 1)
- MT2A (metallothionein 2A)
- NEDD4 (NEDD4 E3 ubiquitin protein ligase)
- DSCAM (DS cell adhesion molecule)
- AGFG1 (ArfGAP with FG repeats 1)
- PFKFB3 (6-phosphofructo-2-kinase/fructose-2,6-biphosphatase 3)
- ELL2 (elongation factor for RNA polymerase II 2)
- NUP58 (nucleoporin 58)
- UBA2 (ubiquitin like modifier activating enzyme 2)
- NAP1L1 (nucleosome assembly protein 1 like 1)
- RASA2 (RAS p21 protein activator 2)
- PDE10A (phosphodiesterase 10A)
- RBPJ (recombination signal binding protein for immunoglobulin kappa J region)
- PALM2AKAP2 (PALM2 and AKAP2 fusion)
- TGM2 (transglutaminase 2)
- RNF145 (ring finger protein 145)
- KLF7 (KLF transcription factor 7)
- STAT1 (signal transducer and activator of transcription 1)
- NRIP1 (nuclear receptor interacting protein 1)
- SBF2 (SET binding factor 2)
- UBR5 (ubiquitin protein ligase E3 component n-recognin 5)
- ROBO1 (roundabout guidance receptor 1)
- KCTD9 (potassium channel tetramerization domain containing 9)
- BIRC6 (baculoviral IAP repeat containing 6)
- ECT2 (epithelial cell transforming 2)
- COXFA4L3 (cytochrome c oxidase associated subunit FA4L3)
- BCL2L1 (BCL2 like 1)
- MYH9 (myosin heavy chain 9)
- ADAM9 (ADAM metallopeptidase domain 9)
- ADAM17 (ADAM metallopeptidase domain 17)
- RPL28 (ribosomal protein L28)
- HERC1 (HECT and RLD domain containing E3 ubiquitin protein ligase family member 1)
- PTBP3 (polypyrimidine tract binding protein 3)
- ATP13A3 (ATPase 13A3)
- ARL5B (ARF like GTPase 5B)
- ITGA2 (integrin subunit alpha 2)
- TNIP1 (TNFAIP3 interacting protein 1)
- DCBLD2 (discoidin, CUB and LCCL domain containing 2)
- WDR43 (WD repeat domain 43)
- RTN4 (reticulon 4)
- UBA6 (ubiquitin like modifier activating enzyme 6)
- NPM1 (nucleophosmin 1)
- MYOF (myoferlin)
- NAV2 (neuron navigator 2)
- RPL18 (ribosomal protein L18)
- BIRC3 (baculoviral IAP repeat containing 3)
- NR3C1 (nuclear receptor subfamily 3 group C member 1)
- PTPRJ (protein tyrosine phosphatase receptor type J)
- FGD6 (FYVE, RhoGEF and PH domain containing 6)
- CKAP5 (cytoskeleton associated protein 5)
- KIAA1217 (KIAA1217)
- ZNF292 (zinc finger protein 292)
- CA8 (carbonic anhydrase 8 (inactive))
- NCKAP1 (NCK associated protein 1)
- RAB8B (RAB8B, member RAS oncogene family)
- XDH (xanthine dehydrogenase)
- KIAA1958 (KIAA1958)
- DDX60L (DExD/H-box 60 like)
- OLA1 (Obg like ATPase 1)
- CEMIP (cell migration inducing hyaluronidase 1)
- DMXL2 (Dmx like 2)
- ANGPTL4 (angiopoietin like 4)
- TBK1 (TANK binding kinase 1)
- TGFBI (transforming growth factor beta induced)
- AGTPBP1 (ATP/GTP binding carboxypeptidase 1)
- VPS13C (vacuolar protein sorting 13 homolog C)
- BNIP3L (BCL2 interacting protein 3 like)
- YBX1 (Y-box binding protein 1)
- CDC27 (cell division cycle 27)
- SF3A1 (splicing factor 3a subunit 1)
- B4GALT5 (beta-1,4-galactosyltransferase 5)
- CLINT1 (clathrin interactor 1)
- ITGB1 (integrin subunit beta 1)
- CHD1 (chromodomain helicase DNA binding protein 1)
- ANKRD28 (ankyrin repeat domain 28)

Decreased expression (100):
TMSB10 VIM EFNA5 NDRG1 PITPNC1 EGFR PDE4D HSP90B1 LDHA HSPA5 THSD4 MAML3 CD55 ACTG1 IGFBP3 ZMYND8 TPT1 CA12 BTG1 UACA AUTS2 ANXA4 GOLGB1 PRKCA EIF1
BASP1 GRB10 PKM MYO1E HMGA2 SLC35F3 TPM4 DOCK5 ZSWIM6 DUSP16 ABTB3 ALCAM RPLP1 KCNMA1 CCDC88A RRBP1 S100A6 ATP1B1 SP100 SEMA4B ALDH1A1 RPS24 GAPDH ZFHX3 HSP90AA1
LIMCH1 MDM2 ZFP36L1 LMNA ARL4C SHANK2 HNRNPU IER3 EGR1 S100A10 TNS3 CAVIN1 EXT1 ST6GAL2 MACF1 IGFBP1 ASAP1 IQGAP1 LMO7 LOXL2 ERN1 NRG1 EHBP1 FBXO11 VDAC1
RPS6 ZBTB20 AGAP1 MAP7 YWHAZ IGFBP4 ARIH1 VCL FUS GBE1 CXCL8 PTMA SERPINB1 RPL31 ASPH BZW1 PARP14 DHRSX RAB7A ABL2 HDLBP SQSTM1 GNB1 NHSL1 RIGI

Set: Benztropine (mesylate)_A549
Benztropine (mesylate) perturbation in A549 cell line (Tahoe Therapeutics)
